Organism: Homo sapiens
Source: Enrichr library HDSigDB Human 2021
Set type: gene signatures collected for Huntington's disease research
Resource: https://www.hdinhd.org/

Genes (736):
AAK1 ABCA1 ABHD14A ABHD3 ABHD5 ABLIM1 ACAP1 ACSM3 ACVR1B ADA ADCY7 AFG3L2 AKR1B1 ALDH2 ALDOC ALG13 ALOX12 AMT ANAPC13 ANKMY1 ANKRD17 ANKZF1 ANXA1 ANXA3 AP2A2
AP3S1 APIP APOL1 APOL2 APP ARAF ARF4 ARFGAP2 ARHGAP4 ARHGAP45 ARHGEF2 ARMC8 ARPC2 ARPC3 ASB1 ASGR2 ASPSCR1 ATF7IP2 ATG10 ATG12 ATIC ATP13A1 ATP5F1C ATP5F1D ATP5PB
ATP6V0E1 ATP6V0E2 ATP6V1D ATP6V1E1 ATP6V1H ATP9A ATXN2 B4GALT7 BAP1 BCL10 BCL11B BET1 BID BIK BIN1 BLM BMP6 BMS1 BRD9 BRPF1 BTBD2 CA2 CA5B CACNA1I CAMK4
CAPZB CASD1 CAVIN2 CCDC106 CCDC51 CCNB1IP1 CCNC CCR7 CCT6A CD247 CD248 CD27 CD302 CD33 CD36 CD3E CD3G CD6 CD7 CD9 CD96 CDC37 CDK2AP2 CDKN2D CDV3
CEBPA CEMIP2 CES2 CFAP410 CFLAR CHIC2 CHMP1A CHMP1B CHMP5 CHN2 CIC CKLF CLCN7 CLEC1B CLEC4A CLIC3 CLN3 CLPP CNBP COASY COL8A2 COPS7B COQ2 COQ3 COX15
COX17 COX6A1 COX7A2 COX7A2P2 CPSF1 CPVL CREB3 CRELD2 CRY2 CSDE1 CSNK2A1 CSNK2A3 CTDSPL CTNNA1 CTSC CTSW CTSZ CUTA CXCL5 CXCL6 CXCR4 CXXC1 CYBC1 CYFIP2 CYP1B1
CYP2U1 CYP4F3 CYTH4 DBI DBNDD1 DCAKD DCTN5 DCXR DEAF1 DERA DGCR6 DGCR6L DICER1 DMAC2L DNAJA1 DNAJA3 DNAJB6 DNAJC7 DOP1B DPY19L2 DPY19L2P1 DPY19L2P2 DRG2 DUSP1 DYNC1H1
DYNLT1 DYRK2 E4F1 EAF2 ECHDC2 ECHS1 EDF1 EEF2 EFHC2 EGLN1 EIF3G EIF3L EIF4B ELP3 EML3 ENO2 ENO3 ENSA ENTPD6 ENY2 EPB41L3 EPB41L5 EPHB6 EPOR ERBIN
ERICH1 ETFA ETV3 EVL EZR F13A1 FAM131A FAM50A FBL FBXL5 FBXO21 FBXO22 FCF1 FEZ2 FGL2 FHIT FHL1 FICD FKBP1A FKBP1C FKBP4 FLAD1 FLT3LG FLVCR2 FOS
FOXJ2 FTL FXYD5 GABARAPL2 GADD45A GAL3ST4 GANAB GCH1 GET1 GIMAP5 GLG1 GLIPR1 GLRX GLRX3 GMPPA GNG11 GNG7 GP1BA GPR137B GPR68 GPRASP1 GRAP GRAP2 GRAPL GRWD1
GSDMD GSTM3 GTF2A2 GTF2B GTF2H3 GTF3C5 H2AC4 H2AC8 H2BC11 HACL2 HARS1 HBP1 HDHD3 HERPUD1 HGS HIC1 HK2 HMGB2 HNRNPK HPCAL4 HPSE HSD17B4 HTRA2 HUS1 IDH1
IDH3B IER5 IFNGR2 IGFBP2 IKZF5 IL11RA IL24 IL4R IMPDH2 INTS1 INTS11 INTS5 IRF6 ITGAL ITGB5 ITGB7 ITM2B ITPKB ITPR3 JTB KAT2A KCNMB3 KCTD20 KHSRP KLF12
KLF13 KLHDC4 KLHL22 KLHL3 KMT5A KYAT1 LACTB2 LCK LCMT1 LIG1 LIME1 LIMS1 LIN7A LLGL1 LRCH4 LRFN3 LRRC14 LRRC20 LRRC47 LRRN3 LSG1 LTBP3 LY9 LYRM4 LYST
LZTR1 MAD2L1BP MAFB MAGED1 MAL MAN1B1 MAN2A1 MAN2C1 MAP1LC3B MAP1LC3B2 MAP4K1 MAP4K4 MAPK13 MARCHF6 MATK MAX MBD4 MCM7 ME2 MED13L MED16 MFGE8 MFSD1 MFSD11 MGAT4B
MGLL MLEC MLLT10 MMD MMS19 MNDA MPRIP MRPL17 MRPL18 MRPL39 MRPL41 MRPS10 MRTO4 MS4A6A MS4A6E MST1 MST1L MTERF1 MTHFS MVD MYL9 MYO9A MYO9B MYOF MYOM2
MZF1 NADSYN1 NAIP NAMPT NAT1 NAT10 NAT2 NAT9 NCK2 NCLN NDUFB11 NDUFS7 NDUFS8 NEK3 NFAT5 NFATC1 NFE2L2 NFIB NFYB NIPSNAP1 NISCH NME7 NOL6 NOP10 NOP2
NOP53 NPL NQO1 NQO2 NR1D2 NR3C1 NTAN1 NUBPL NUDCD3 NUDT9 NUMA1 NUP214 NUP50 NUSAP1 OGFRL1 PAF1 PAFAH1B3 PARP4 PCNT PCSK7 PCYOX1 PCYOX1L PDCD6 PDHA1 PDIA6
PDK4 PDSS1 PELI1 PELP1 PEX13 PEX16 PF4 PF4V1 PGGHG PGRMC1 PHGDH PHKA2 PI4KB PIGF PIK3C2A PIK3CG PIM2 PLCXD1 PLEKHF1 PLEKHF2 PLEKHM1 PNKP PNOC PNPLA6 PNPO
POLD2 POLE3 POLR1B POLR2J POLR2J2 POLR2J3 POLRMT POMT1 POMT2 POP5 PPA2 PPBP PPFIA1 PPM1A PPP2CB PPRC1 PQBP1 PRDX1 PRDX3 PRKAG2 PRKCZ PRPF3 PRPF40A PSEN1 PSMC5
PSMD10 PSTPIP1 PTGS1 PTP4A2 PTPN12 PTPRCAP PTPRO PUF60 PVRIG PWWP3A PYHIN1 QARS1 QTRT1 R3HDM2 RAB11FIP3 RAB27A RAB40C RAB4A RAB5C RABGAP1 RAD54L2 RAD9A RAE1 RAF1 RALGPS2
RANGAP1 RASSF1 RASSF7 RBM10 RBM6 RCHY1 REPIN1 RETREG3 RFC1 RGS2 RHEB RHOB RHOT2 RIPK1 RMND5B RNF220 RNF41 RNMT RNPS1 ROCK1 RP2 RPL18 RPS16 RPS28 RPS3
RPS6KA3 RSU1 RTN1 RTN4 RUSC1 RWDD3 SAMD14 SAMM50 SAMSN1 SAP30 SAP30L SAT1 SAV1 SCAMP3 SCAMP4 SCPEP1 SDCBP SDF2L1 SDHB SDHD SEC24C SF1 SFT2D2 SFTPB SGSM2
SH3GLB1 SHPK SIGIRR SIGLEC6 SKAP1 SLC12A9 SLC16A6 SLC35C1 SLC35F5 SLC37A4 SLC38A1 SLC38A7 SLC39A6 SLC5A6 SLC75A1 SLC9A8 SLC9D1 SLCO4C1 SMARCD1 SMCHD1 SNAP23 SNAPC2 SNAPC4 SNRNP35 SNRPB2
SNRPD1 SNUPN SNX3 SNX6 SORBS3 SP1 SPARC SPCS3 SPEG SPG21 SPG7 SPN SPOCK2 SPOUT1 SPTAN1 SPTBN4 SPTLC2 SRGN SRP14 SRP19 SSB ST3GAL6 STAU1 STK17B STK25
STX11 STX7 SUCLA2 SUPT16H SUPT5H SUV39H1 SYMPK SYNJ2BP SYT11 TAF12 TAF6L TAOK1 TAPBPL TATDN2 TBC1D8 TBCC TCEA2 TCF25 TFPT THADA THAP1 THNSL2 THOC5 TIAM2 TIMM22
TMBIM4 TMC6 TMEM131L TMEM144 TMEM158 TMEM165 TMEM204 TMEM214 TMF1 TMSB10 TNFRSF14 TNFSF8 TNIP1 TNPO2 TNS3 TOMM22 TOMM40 TOP2A TOP3A TOR3A TP53BP2 TPM1 TPM2 TPM3 TPST1
TRABD TRAPPC6A TRIM24 TRIP6 TRMT61A TRPV2 TRRAP TSC22D1 TSC22D3 TSNAX TSPAN9 TSR2 TTC4 TTF2 TTLL12 TUBB1 TUG1 TUT1 TXLNA TXN TXNRD1 TYK2 UBA3 UBA7 UBE2G1
UBE2G2 UBXN1 UCHL3 UGCG UNC50 UROS USP10 USP11 USP19 USP48 USP5 VAV3 VCL VEGFB VIM VNN1 VPS35 VPS4A VPS54 VWF WAC WASF3 WBP4 WDCP WDR18
WDR47 WDR6 WDR73 WDR74 WIPF1 WIPI1 WRNIP1 XAB2 YAF2 YIPF3 YME1L1 ZAP70 ZBTB24 ZBTB3 ZBTB35 ZBTB40 ZBTB48 ZC3H3 ZC3H7A ZCWPW1 ZFP36L2 ZNF143 ZNF266 ZNF267 ZNF324
ZNF324B ZNF329 ZNF395 ZNF408 ZNF444 ZNF561 ZNF562 ZNF764 ZNF836 ZNF841 ZSWIM1

Gene set: HD Changed Genes In Human Blood PMID29652574
Study: PMID:29652574
